Organism: Homo sapiens
Source: Enrichr library LINCS L1000 Chem Pert
Set type: genes differentially expressed after treatment with a drug or compound
Resource: https://clue.io/

Up-regulated or higher (64):
- ACTG1 (actin gamma 1)
- ADA (adenosine deaminase)
- ADCY9 (adenylate cyclase 9)
- ADGRE5 (adhesion G protein-coupled receptor E5)
- ADH5 (alcohol dehydrogenase 5 (class III), chi polypeptide)
- AK2 (adenylate kinase 2)
- AKR1C2 (aldo-keto reductase family 1 member C2)
- ALDH8A1 (aldehyde dehydrogenase 8 family member A1)
- APEH (acylaminoacyl-peptide hydrolase)
- APMAP (adipocyte plasma membrane associated protein)
- APOC1 (apolipoprotein C1)
- ARL2BP (ARF like GTPase 2 binding protein)
- BHLHE40 (basic helix-loop-helix family member e40)
- CALM1 (calmodulin 1)
- CAV2 (caveolin 2)
- CCND2 (cyclin D2)
- CLCN7 (Cl-/H+ antiporter 7)
- CLN5 (CLN5 lysosomal BMP synthase)
- CNOT6 (CCR4-NOT transcription complex subunit 6)
- CRIPT (CXXC repeat containing interactor of PDZ3 domain)
- CRYZ (crystallin zeta)
- DCLK1 (doublecortin like kinase 1)
- DLEC1 (DLEC1 cilia and flagella associated protein)
- DUSP22 (dual specificity phosphatase 22)
- DYRK2 (dual specificity tyrosine phosphorylation regulated kinase 2)
- EAF2 (ELL associated factor 2)
- EDA (ectodysplasin A)
- EI24 (EI24 autophagy associated transmembrane protein)
- ERLIN1 (ER lipid raft associated 1)
- GCLC (glutamate-cysteine ligase catalytic subunit)
- GNAI2 (G protein subunit alpha i2)
- GUCY1B1 (guanylate cyclase 1 soluble subunit beta 1)
- GUCY1B2 (guanylate cyclase 1 soluble subunit beta 2 (pseudogene))
- GYG2 (glycogenin 2)
- HGD (homogentisate 1,2-dioxygenase)
- HIC2 (HIC ZBTB transcriptional repressor 2)
- HMOX1 (heme oxygenase 1)
- ING1 (inhibitor of growth family member 1)
- ITGA8 (integrin subunit alpha 8)
- ITIH4 (inter-alpha-trypsin inhibitor heavy chain 4)
- KCND3 (potassium voltage-gated channel subfamily D member 3)
- KCNK5 (potassium two pore domain channel subfamily K member 5)
- KIF1B (kinesin family member 1B)
- KRT31 (keratin 31)
- MEIS3P1 (Meis homeobox 3 pseudogene 1)
- NAXD (NAD(P)HX dehydratase)
- NBR1 (NBR1 autophagy cargo receptor)
- NCR3 (natural cytotoxicity triggering receptor 3)
- NPHP4 (nephrocystin 4)
- NR0B1 (nuclear receptor subfamily 0 group B member 1)
- NR0B2 (nuclear receptor subfamily 0 group B member 2)
- PNP (purine nucleoside phosphorylase)
- PPP4C (protein phosphatase 4 catalytic subunit)
- RAD50 (RAD50 double strand break repair protein)
- TAF1A (TATA-box binding protein associated factor, RNA polymerase I subunit A)
- TMEM230 (transmembrane protein 230)
- VIPAS39 (VPS33B interacting protein, apical-basolateral polarity regulator, spe-39 homolog)
- ZNF821 (zinc finger protein 821)
- ZNF83 (zinc finger protein 83)
- ZNF862 (zinc finger protein 862)
- ZWILCH (zwilch kinetochore protein)
- ZWINT (ZW10 interacting kinetochore protein)
- ZXDB (zinc finger X-linked duplicated B)
- ZXDC (ZXD family zinc finger C)

Down-regulated or lower (128):
NUSAP1, CDH18, FUT2, HNRNPC, CNTLN, EXOSC2, DLX4, CNIH1, DAXX, ARHGDIB, CD84, AGXT, CES3, CDC6, ARL1, ELK4, APOA1, DBN1, CIC, KIFBP, ANXA3, ADGRB3, FOLH1, MYL9, AKAP8,
DDOST, GFI1B, LAGE3, CDC123, CCL13, PSME2, RRN3, ARHGAP26, FUBP1, CD7, EIF4G1, GUCA2B, CEP135, FGFR2, CDC16, ANKLE2, HYOU1, GUCY1A2, ASTN1, OXCT1, GTF2A1, SATB1, COL5A1, PIN1, ARHGEF40,
ALOX12B, CREB3L1, H2BC5, BAD, ATP5MJ, TGFBR2, FAM215A, DNAAF1, CDC14A, CRISP3, C2CD2, GABRG2, APAF1, KIF14, CLDN9, STAT5B, TFDP1, ADGRB1, ACTB, ATP6V1D, DCAF8, BEX4, GRAMD1C, GPATCH3, ANKRD12,
ABHD2, EGFR, DSP, PTPRC, ATG9A, EED, CHRNA4, ELMO1, HROB, ANKRD27, BZW1, TIMM9, ERG, DUSP3, TIMM17B, COL4A6, CENPA, ERG28, BACH1, ALAD, ALOX12, CETP, CDKL5, ACOT13, CHKA,
CEND1, ARMC8, ADCY1, RPN1, GPX7, BOP1, ANKRD2, HAMP, KIF18B, CD86, CNOT4, GK, SACK1E, TRAM2, DOCK6, PEX11A, BAHD1, DEGS1, ASB1, FXYD3, GRK3, GNAS, FRAT2, ZC2HC1C, LSR,
BTN3A1, ARHGEF10, CD47

Set: CPC014 MCF7 24H-BRD-U04166717-10.0
